Organism: Homo sapiens
Source: Harmonizome dataset LINCS L1000 CMAP CRISPR Knockout Consensus Signatures
Set type: gene perturbation
Association: gene-gene associations by differential expression of gene A following perturbation of gene B
Measurement: gene expression by L1000 assay

Increased expression (250):
TNFSF10 TM4SF1 PEG10 FABP5 RGCC DNAJA3 PTGS2 FABP4 FOLR1 LAPTM4B KLK5 RNASE1 CADM1 ATF3 CLEC2B CAV1 CFB SLPI GNAS PPL SERPINB2 HSPB1 BTG3 FGG HSPA1A
CITED2 KRT17 CP NIBAN1 MYO1B FZD6 TACSTD2 AK4 BEX4 CD59 ANXA3 AQP3 ACSL4 FN1 INHBB JUNB KRT5 CXADR ALDH1A1 PLK2 NSG1 LGALS3BP TFAP2C NAB1 GIMAP6
ADH1B KLK8 GPRC5A RPN2 ABLIM1 NEDD9 TSC22D1 IFITM3 KAZN ANXA1 LAMP3 CRABP2 DMAC2L TCIM MYO1C IFI44L C3 NRN1 ME2 CAV2 CXCL10 PLP1 TPD52 SST S100A2
ADIPOQ DKK1 AFP LYPLA1 EMP1 IGF2BP3 DOCK9 CYB5A SPATS2L IL1A CD69 S100A7 NPY PCK1 TAC1 AZGP1 LYRM2 SLC1A3 IL1RN DCLK1 CD34 APOB EIF5A LOX KLK7
IFITM1 ARL5A ITGA6 YWHAZ RAPGEF5 OLFML2A ADGRF5 SLCO3A1 KANK1 SQLE LIMS1 PDLIM1 GPX3 CLIC5 S100A4 SCEL CLCA2 RPS6KA3 FASTKD1 BEX3 DNAJA1 MTUS1 H1-2 MPHOSPH8 GPC3
BCAT1 SNAP25 CD55 AQP1 TSPAN8 MYOF ALB ARHGDIB ELL2 PTK2 TRIB2 MDH1 CAPN3 ARHGEF3 UBAP2 SYT1 NCOA4 DEFB1 NR4A2 FGFR1 HK2 CRYBG1 PON2 IFT57 TUBB2A
KLK6 MTX2 IRS2 LEPROT MTIF2 SULT1C2 MALL GAL LITAF HSPA8 PPA1 IFI27 DUSP11 FXYD3 PEA15 LPAR6 SKP1 CAMK2N1 RBMS1 LMO2 PIGP RALB PPP1R15A KRT14 CANX
PRSS23 A2M F3 DDIT3 CHAC1 EGR2 RNF128 ATAD2 IFNGR1 PTP4A1 TRAM1 ID3 PRTN3 FOSB HSPH1 MARCHF7 FLT1 STK39 CRABP1 CYP4B1 ZNF281 SGCE SLC16A1 NCALD PGC
CLEC2D CNN3 SIRT3 CASP10 GPRC5B PLVAP TSPAN3 CRCT1 FRMD4B SOS1 CAB39 CA6 RHOBTB3 ARHGAP15 PABPC3 SAT1 ATP6V1E1 AMPD3 VSNL1 ECHDC1 CFI MGST2 ERGIC2 VAMP8 ASS1
CLTA SPARCL1 PCSK6 CAVIN2 TRIM14 LYPD1 SAV1 GOLT1B SEMA3A AKR1B10 DNM1L BAMBI IFIH1 FST HSPD1 GDE1 CEACAM1 STAT1 EPB41L3 SLC3A2 ZNF750 ARID4A AUTS2 OXA1L RAB38

Decreased expression (250):
XPO7, TFF3, ANXA6, OLFM4, ZBTB18, SLC25A37, MBOAT7, WASHC4, EEF1A2, SFRP4, TFF1, BLNK, CXCL12, LYZ, LEFTY1, PDGFRA, CRISPLD2, TMEM158, PALLD, TCN1, MMP12, PDZRN3, SSBP2, VCAN, GZMB,
SLC24A3, HERPUD1, ESR1, CHST2, METRN, ENTPD4, RAMP1, PCCA, CTSZ, SMTN, LMNB2, DACT1, SLC4A1, TMEM176B, MZB1, BMP6, CREB3L1, CDC20, SATB2, BPGM, LAMP5, CYFIP2, DDAH2, VNN1, LMNB1,
POU2AF1, LTBP2, MACROD1, PTPRD, MUC2, FLNC, GRB14, TMCC2, FKBP10, RAPSN, HOXC6, MCOLN1, AHSP, PSD3, PRKD1, CAPN6, ADGRE5, AKAP8, DMTN, PRF1, SLC1A1, GAS1, STUB1, TPM2, ANPEP,
DDAH1, PLN, IGF1, AOC1, ALAS2, TIMM22, LDOC1, DES, TNFRSF10B, CD8A, EPHB2, NUDT11, CYBB, PCDH9, FBN2, FECH, PDGFRL, IDH2, ISLR, UGT2B15, LTBP4, ALDH2, NDRG2, PLCL2, ARHGEF10,
DIRAS3, SRC, GPSM2, REG1B, KANK2, G0S2, INTS1, MAFB, FAXDC2, KIT, RBM34, XYLT1, PTPRE, MMP9, COL6A2, ITGAE, SLC3A1, GFPT2, RAB40B, LAMB1, CCL19, TM9SF3, PRKACA, MS4A6A, PDLIM3,
LTB, MRC2, CYP2C9, KRT19, SDC1, NME3, ACTR1A, F12, DPEP1, ADAM28, CEACAM5, ITM2C, CPT1A, ZDHHC17, AKAP7, ACSM3, REG1A, TTC38, NPM3, FLT3, TAP1, CCR2, HCK, ADAM19, KCND3,
RNF11, RRBP1, CTBP2, HBD, ASPN, MYBL1, TRPS1, PLOD2, MFHAS1, LAT2, GRAMD4, COL14A1, TCL1A, PDE10A, MTMR9, NPRL2, CNPY3, RLIG1, SERPINA1, ZNF423, GOLIM4, RARRES2, MME, EMP3, MAN1A2,
COL16A1, DDX39A, CYBA, NID2, PXMP2, MTMR11, SPON2, SSX2IP, EPB42, VPS51, TMEM176A, SLC6A8, HIP1R, STEAP1, RUBCNL, DSE, COL5A1, TNNT1, CDH11, ZNF274, TTC39A, ATG2A, OSBPL8, GATAD2A, FAM131A,
CBFA2T3, CHMP7, MS4A1, CA12, RAD9A, SPG7, ARHGEF9, FERMT1, RAD23B, THY1, CLIP3, ABCF3, CXCL9, ABHD2, ECT2, FBP1, TYROBP, EFHD2, DEFA5, SRGN, SIAH2, PACSIN3, HEPH, RUVBL1, IL7R,
PAN2, CFP, MTHFD1, MPP1, CCN4, LMCD1, PLCB3, HSPA13, CCR1, SELENBP1, VAMP1, TNKS, CD2, CTIF, HS2ST1, ARHGAP33, SLC38A1, PROCR, ENGASE, GNG12, MED13L, NCAPD3, TOP2A, MFAP3L, IL2RB

Set: GUCY1A2
guanylate cyclase 1, soluble, alpha 2. Soluble guanylate cyclases are heterodimeric proteins that catalyze the conversion of GTP to 3',5'-cyclic GMP and pyrophosphate. The protein encoded by this gene is an alpha subunit of this complex and it interacts with a beta subunit to form the guanylate cyclase enzyme, which is activated by nitric oxide. Two transcript variants encoding different isoforms have been found for this gene. [provided by RefSeq, Jan 2012] (NCBI Entrez Gene Database, 2977)
Link: https://ncbi.nlm.nih.gov/gene/2977
